NR2C1 knockdown 96h HA1E
Homo sapiens, Enrichr library L1000 Kinase and GPCR Perturbations

Set type: genes differentially expressed after knockdown, knockout, mutation or overexpression of the named gene
Resource: https://clue.io/

Up-regulated or higher (300):
AANAT, AARS1, ABCC2, ACP1, ACR, AFF2, AHCTF1, AIF1, AKAP6, ANKLE2, ANP32CP, APC2, APOE, ARHGEF26, ARL15, ARL2BP, ASCL3, ATG4B, ATOSB, ATP11A, ATP4A, ATP6V1D, ATP8B3, ATXN8OS, BLZF1,
BTNL3, C1orf35, C2orf42, CABP5, CACNA1I, CALU, CARD14, CCDC82, CCDC93, CCN6, CD247, CD5, CD6, CD68, CDK5R1, CDS1, CELF1, CHPF2, CHRNA6, CHRNE, CIAO3, CIRSR, CLCC1, CLPX, CLTA,
COPB2, CPEB3, CPN1, CPVL, CRHR2, CRIP1, CRYBA4, CTC1, CUL7, CYP27A1, CYRIB, DCHS2, DGCR5, DHRS12, DNAJC16, DRC8, DRD2, DUX4L8, E4F1, EIF5A2, ENTPD7, EXTL1, FANCC, FGF22, FGF23,
FICD, FLJ13224, FLJ20712, FOXB1, FYB1, GALR2, GATA2, GCGR, GIMAP5, GJC2, GNAI1, GNB5, GOLGB1, GORASP2, GPR12, GPR157, GPR75, GPX5, H2BC11, H3-4, HEYL, HOOK2, HOXA1, HOXB1, HTR1A,
HYAL3, IBA57, ICAM5, IKZF1, IKZF4, IL16, IL21, IL23A, IMPG1, KCNA4, KCNE2, KCNG2, KCNH4, KCNJ5, KCNQ1DN, KIF25-AS1, KLHL28, KLHL35, KLHL7, KRT19P2, KRT37, KRTAP1-3, LAMA1, LCMT2, LCOR,
LDLR, LIN37, LMBR1L, LMX1B, LOC100127972, LOC100130741, LOC100131510, LOC100131532, LOC100506571, LOC730227, LOC79999, LONRF3, LPAL2, LPAR4, LRAT, LY9, LYPLA2, MAFB, MAPK8IP1, MAPK8IP3, MAPKAPK5-AS1, MASP1, MBL1P, MC2R, MC5R,
MED20, MGAT4C, MIA2, MLXIP, MMS19, MOSPD2, MR1, MRPL46, MTNR1A, MTRF1, MUC8, MYH14, MYH15, MYO1C, NAA35, NACA, NAT8B, NAT9, NECAP2, NEK1, NKX3-2, NOCT, NOS1, NPVF, NPY6RP,
OLIG2, OPN1SW, OR1D2, OR3A2, OR7A10, OR7A17, OSGIN2, OTUD4, PAK1, PAPPA2, PCYT1A, PCYT1B, PDCD1, PDE6A, PDIA5, PDX1, PDZD7, PF4V1, PHF14, PIGV, PLCH1, PLPBP, POU3F3, PPFIA3, PPRC1,
PRKCQ, PROP1, PROS1, PRRG3, PTPN21, PVR, PWAR5, RAB3GAP2, RAB4B, RAP1GAP, RASGRF1, RBM26, RFX3, RHD, RNF216, RPAP1, RPS17, RRP8, RUFY3, S100G, S1PR2, S1PR4, SCAND2P, SDF2, SEC24D,
SIGLEC8, SIRT5, SLC20A2, SLC2A4, SLC33A1, SLC35E1, SNAPC5, SNX1, SNX16, SOX3, SPATS2, SPX, SSTR1, ST20, ST6GALNAC2, STAM2, SUPT20H, TAAR3P, TAS2R9, TBX10, TBX19, TCF7, TCP11L1, TFG, TICAM1,
TLR4, TMEM39A, TMEM94, TNFSF8, TNIP2, TNK1, TNPO2, TNR, TPT1P8, TRA2A, TRAPPC6A, TRBC2, TRD, TRMO, TSPO2, TSPY1, TTLL4, TTPAL, TUBA8, TUBB1, TUBGCP4, UBR4, ULBP1, VCPIP1, VIPR2,
VPS53, WDR59, WDR73, WNT1, WSCD2, XCR1, YIPF6, ZBTB40, ZBTB7C, ZCCHC4, ZDHHC6, ZFAND3, ZFHX2, ZMYM6, ZNF140, ZNF208, ZNF280A, ZNF335, ZNF419, ZNF484, ZNF576, ZNF609, ZNF770, ZSCAN32, ZSCAN5A

Down-regulated or lower (300):
DCTPP1, FAM90A1, TP53I11, DMC1, ATP5F1A, LOC220077, PSMC6, OR7C1, SRC, TAS2R14, SEMA4F, MATR3, TEX41, TSPAN9, SFRP5, LOC440792, ESS2, MOGAT2, OR7E24, RFPL1S, SYCP1, CFAP46, ABCC8, IKBKB, CTAGE11P,
XRCC6, C14ORF56, NSD1, CYLC1, CNDP2, GUCA1B, C5AR2, CYP2A7P1, BTRC, PSMC1, RAB40AL, CXCR1, NEK2, SLC13A4, NAA11, ACTL6B, EXOSC2, PRKACA, ST3GAL4, LRRC14, GFOD3P, CLEC4E, BNIP3L, PTPRJ, PLEKHH3,
ZNF280B, TAF6L, HOXB3, ACTR2, TULP1, POM121L9P, POLDIP3, NAG18, NIPBL, LINC00588, FAM66D, HNF1A, MBD2, PRR14L, CUZD1, SLC1A6, TMEM238L, HMHB1, NOX3, ZNF202, INSRR, LINC01963, MCM5, CT62, TNNI3K,
INPP5B, PXN, ANKMY1, BRCC3, WNT2B, FBXL8, ZNF74, HAUS7, KRT32, LDHAL6B, CLN3, MCM3AP, JPH2, TMCO1, RAD21L1, PDPR, TRIM3, TRPC7, TTC12, LMTK2, RPL23AP53, PSMC3IP, NDUFAF5, MYT1L, NXPH3,
TMEM151B, DCAKD, ZBP1, TBX1, ADAM30, HTR3B, AVPR2, IL12RB1, HS3ST3B1, STAG1, ZFYVE9, ADAM2, EPPIN, ITFG1, COG4, IGH, HDAC6, CLASP2, PHC2, MSH3, HPCAL4, ELL, THAP3, TMLHE, HRH3,
GRM1, CAPN5, NOL10, LOC400084, ZNF362, RBBP9, KAZN, PRIM2, MRTFA, TRMT9B, H2AC15, PEX5, PREX2, TBC1D29P, TTC33, CCT5, SPAM1, TAAR2, LILRA1, LHX1, CTAGE1, MCMBP, DDX47, DGCR2, BUB1,
HOXA4, PCDHGB6, SLC6A7, HIRIP3, TPI1, MYF5, DUS2, PRAMEF12, KCND1, ZNF205-AS1, SEC22A, ARK2N, ELAC1, HS6ST1, SCLY, RPGRIP1, RREB1, NRF1, RPL10, DNAH2, ACRV1, SHPK, YBX2, NCAPH2, DKFZP434A062,
EYA3, CSDC2, ACOT11, ZNF839, AGFG2, CRNKL1, GABRG3, TIMCC, MTNR1B, CDC25C, VPS16, OR2B6, AVP, LOC441204, TAF7L, UBE2L3, ILRUN, PIK3C2B, ZNF287, CUL2, PANK4, DCAF1, BRD8, GP5, UBOX5,
PDHA2, PGK2, CYCS, MTMR1, TRAFD1, TCF20, ITPK1, PCDHGC3, KLHL22, IRF2BP1, SNW1, GALR1, LIMD1, KISS1, CCDC85B, CRKL, CIITA, RPS2P45, ZNF639, PRKACG, PARPBP, THRA, TACR1, TRIO, ARNT,
IGHG1, ATP10B, GPR137, RMND5B, HNRNPA3P1, SPATA6, ATP6V0A1, C1orf159, TDRKH, MTCL2, KIR3DX1, CEP162, TMED10, IFNA7, CRX, CCHCR1, ALKBH4, TOP3B, NEU3, ENSA, CAND2, GAGE1, SDHB, MYCNOS, ULK2,
HOXC13, LDHC, MMP24, C5orf22, TNK2, F2RL3, SLITRK2, LOC100294145, C3orf36, IQSEC3, EHMT2, ZPBP, PPIL2, NF2, PATZ1, E2F1, KIF24, PARP11, AARSD1, PCDHGA3, EXOG, RPS29, SEMA3B, SETDB1, POU3F4,
GK2, KLF17P1, ADAMTS6, PMS2P4, TCP10L, KDM4D, GRM7, LINC00474, ERI3, MED27, PARD6B, TAS2R8, LIPE, BLTP1, PSG11, PHF2, NASP, GJA5, PSG1, RNF17, SMG7-AS1, SRCAP, TNKS, LIN7B, CPSF6
